Organism: Homo sapiens
Source: Enrichr library LINCS L1000 Chem Pert
Set type: genes differentially expressed after treatment with a drug or compound
Resource: https://clue.io/

Up-regulated or higher (67):
- AAGAB (alpha and gamma adaptin binding protein)
- AASS (aminoadipate-semialdehyde synthase)
- ABR (ABR activator of RhoGEF and GTPase)
- ACD (ACD shelterin complex subunit and telomerase recruitment factor)
- ACOX1 (acyl-CoA oxidase 1)
- ACTB (actin beta)
- ADD3 (adducin 3)
- ADRA1A (adrenoceptor alpha 1A)
- AFF1 (ALF transcription elongation factor 1)
- ALDH7A1 (aldehyde dehydrogenase 7 family member A1)
- ANKRA2 (ankyrin repeat family A member 2)
- ANKRD26 (ankyrin repeat domain 26)
- APOE (apolipoprotein E)
- APOOL (apolipoprotein O like)
- ASB8 (ankyrin repeat and SOCS box containing 8)
- ATF1 (activating transcription factor 1)
- ATP6V0A1 (ATPase H+ transporting V0 subunit a1)
- ATRAID (all-trans retinoic acid induced differentiation factor)
- ATXN2L (ataxin 2 like)
- BCKDHB (branched chain keto acid dehydrogenase E1 subunit beta)
- CCND2 (cyclin D2)
- CD63 (CD63 molecule)
- COMMD8 (COMM domain containing 8)
- COX7B (cytochrome c oxidase subunit 7B)
- CREB1 (cAMP responsive element binding protein 1)
- DKFZP434A062 (uncharacterized LOC26102)
- DNAI2 (dynein axonemal intermediate chain 2)
- DPYD (dihydropyrimidine dehydrogenase)
- DYRK2 (dual specificity tyrosine phosphorylation regulated kinase 2)
- FN1 (fibronectin 1)
- FOXC2 (forkhead box C2)
- GJD2 (gap junction protein delta 2)
- GLUL (glutamate-ammonia ligase)
- HEMK1 (HemK methyltransferase 1, mitochondrial release factors N(5)-glutamine)
- HLA-F-AS1 (HLA-F antisense RNA 1)
- HNRNPH3 (heterogeneous nuclear ribonucleoprotein H3)
- HUNK (hormonally up-regulated Neu-associated kinase)
- HUS1 (HUS1 checkpoint clamp component)
- IGHM (immunoglobulin heavy constant mu)
- ITM2B (integral membrane protein 2B)
- KAT8 (lysine acetyltransferase 8)
- KIF18B (kinesin family member 18B)
- KLHL26 (kelch like family member 26)
- KLK3 (kallikrein related peptidase 3)
- LOX (lysyl oxidase)
- LOXL2 (lysyl oxidase like 2)
- MAP7D1 (MAP7 domain containing 1)
- MLEC (malectin)
- MYO10 (myosin X)
- NALF2 (NALCN channel auxiliary factor 2)
- NFIL3 (nuclear factor, interleukin 3 regulated)
- ODR4 (odr-4 GPCR localization factor homolog)
- P4HA2 (prolyl 4-hydroxylase subunit alpha 2)
- PHGDH (phosphoglycerate dehydrogenase)
- PHKA1 (phosphorylase kinase regulatory subunit alpha 1)
- PLEKHH3 (pleckstrin homology, MyTH4 and FERM domain containing H3)
- PLPBP (pyridoxal phosphate binding protein)
- PROM1 (prominin 1)
- PTMA (prothymosin alpha)
- PTPN12 (protein tyrosine phosphatase non-receptor type 12)
- SULT1E1 (sulfotransferase family 1E member 1)
- TAF4 (TATA-box binding protein associated factor 4)
- TAF6 (TATA-box binding protein associated factor 6)
- TNK2 (tyrosine kinase non receptor 2)
- ULK2 (unc-51 like autophagy activating kinase 2)
- USP15 (ubiquitin specific peptidase 15)
- ZNF329 (zinc finger protein 329)

Down-regulated or lower (33):
AMACR, ANO10, AP3S2, ARF1, ASAP3, BANF1, BBLN, CALM1, CASP2, CAST, CCNF, CELF2, CREBZF, CYB5B, DEPDC5, DOHH, DOK1, EFCAB14, FERMT2, FPGS, GAPDH, GATA3, HADHB, IER3, IFNA2,
KXD1, MMP1, NIPSNAP1, NOL7, OPLAH, RNMT, SMARCC1, SPEN

Gene set: CPC006 THP1 6H-ncgc00165289-01-0.35
